# vorinostat homo sapiens gpl6884 gse46703 chdir

Organism: Homo sapiens
Source: Enrichr library Drug Perturbations from GEO 2014
Set type: genes differentially expressed after treatment with a drug or compound
Resource: http://www.ncbi.nlm.nih.gov/geo/

Up-regulated or higher (119):
PTTG1IP, GABPB2, SERF2, ARHGEF2, FAM177A1, GBP2, CATSPER2, CDAN1, ATP5F1B, STX16, RPS4Y1, LYZ, ARPC2, RAB8B, EHD1, UBA52, BRPF1, LILRB3, MYL6, NOP10, LAIR1, HLA-DRA, TYMP, SLC2A3, ATP6V0B,
H2AZ1, TMSB10, RPL36AL, ACTG1, CFD, STK4, AKAP17A, SLC44A4, SLC16A12, XPNPEP3, ATF4, OGA, MSRB1, LASP1, CNN2, AOC4P, S100A6, EIF4A1, LCP1, TMEM17, LRRC74BNL, UBC, RN7SL1, CYTH4, ZFAND5,
OCIAD1, RAB5IF, ZNF549, CREB1, HBG1, CCR6, CCND3, FTL, MYADM, ENO1, ATP6V0C, NHERF1, TUBA1B, XTBD1, LFNG, RAC2, ATP6V1B2, IL18, RPL7L1, HBB, NPM1, CASP2, FAM53C, TSEN34, RPS19,
LDHA, DMC1, CALM2, DNAJC28, LYL1, CSF3R, RHOG, SLC25A5, PLEK, ANXA1, TUBB, PPP2CA, LST1, TMSB4X, MSH3, RPS25, STK40, VPS26A, MYL12B, GJC1, INIP, RARA, SLC25A28, TUBA4A, FARSB,
EGLN2, WBP2, HCLS1, AHR, RPS2, SPRYD3, CFL1, FAM89B, HSPA1B, MKNK2, ARPC5, SLC16A3, CIB1, IRF1, CFAP418, FKTN, HSPD1, ROCK2, S100A4

Down-regulated or lower (36):
- ACTB (actin beta)
- ALAS2 (5'-aminolevulinate synthase 2)
- ARHGDIB (Rho GDP dissociation inhibitor beta)
- B2M (beta-2-microglobulin)
- CCL5 (C-C motif chemokine ligand 5)
- CDC14B (cell division cycle 14B)
- CEBPB (CCAAT enhancer binding protein beta)
- CEBPD (CCAAT enhancer binding protein delta)
- CRIP1 (cysteine rich protein 1)
- CX3CR1 (C-X3-C motif chemokine receptor 1)
- DAZAP2 (DAZ associated protein 2)
- DEFA1 (defensin alpha 1)
- DEFA1B (defensin alpha 1B)
- DEFA3 (defensin alpha 3)
- DUSP1 (dual specificity phosphatase 1)
- EEF1A1 (eukaryotic translation elongation factor 1 alpha 1)
- FCER1G (Fc epsilon receptor Ig)
- FCN1 (ficolin 1)
- GNLY (granulysin)
- GP1BB (glycoprotein Ib platelet subunit beta)
- GSPT1 (G1 to S phase transition 1)
- HLA-DRB6 (major histocompatibility complex, class II, DR beta 6 (pseudogene))
- IFITM3 (interferon induced transmembrane protein 3)
- IFNGR2 (interferon gamma receptor 2)
- IL7R (interleukin 7 receptor)
- IRF9 (interferon regulatory factor 9)
- ITM2B (integral membrane protein 2B)
- MX1 (MX dynamin like GTPase 1)
- OAZ1 (ornithine decarboxylase antizyme 1)
- PI3 (peptidase inhibitor 3)
- PROK2 (prokineticin 2)
- RPL10 (ribosomal protein L10)
- RPLP1 (ribosomal protein lateral stalk subunit P1)
- RPS27 (ribosomal protein S27)
- SLC7A5P2 (solute carrier family 7 member 5 pseudogene 2)
- UBB (ubiquitin B)

Study: GSE46703
